Gene list: BRD-K04887706_AKT-inhibitor-1-2_MCF7_24_h_10_um
Species: Homo sapiens
Database: Harmonizome dataset LINCS L1000 CMAP Signatures of Differentially Expressed Genes for Small Molecules
Set type: small molecule perturbation
Association: gene-small molecule associations by differential expression of gene following small molecule perturbation
Measurement: gene expression by L1000 assay

Increased expression (54):
1060P11.3 ADIRF ARL4C ATP9A BCL3 BNIP3L CAMK2N1 CCNG2 CD9 CHST1 COLEC12 CST3 CTDSP2 DDIT4 DNAJC12 ERBB3 FN1 FOS FOXN3 FOXO4 GSN HBP1 HLA-C HSD17B11 IGF1R
INSIG1 IRS2 KLHL24 MAP2K5 MINDY1 MMP9 MT1M NOP53 NPDC1 PHGDH PIP4K2B PLAU PLK2 PLVAP PSMB8 QPCT RAB13 RAP2A RPS4Y1 SELENOP SMAD3 TFF3 TGFBI TM4SF1 TNS3
TSC22D3 WDR45 YPEL5 ZBTB38

Decreased expression (26):
- ANP32E (acidic nuclear phosphoprotein 32 family member E)
- BAG2 (BAG cochaperone 2)
- CDC25A (cell division cycle 25A)
- CDC42 (cell division cycle 42)
- CDC6 (cell division cycle 6)
- CHORDC1 (cysteine and histidine rich domain containing 1)
- FAH (fumarylacetoacetate hydrolase)
- FAS (Fas cell surface death receptor)
- FEN1 (flap structure-specific endonuclease 1)
- GOLT1B (golgi transport 1B)
- IMPA2 (inositol monophosphatase 2)
- KRT10 (keratin 10)
- MAGEA3 (MAGE family member A3)
- MCM10 (minichromosome maintenance 10 replication initiation factor)
- POSTN (periostin)
- PRDX2 (peroxiredoxin 2)
- PRPF4 (pre-mRNA splicing tri-snRNP complex factor PRPF4)
- RRM2 (ribonucleotide reductase regulatory subunit M2)
- S100A7 (S100 calcium binding protein A7)
- SFN (stratifin)
- STK26 (serine/threonine kinase 26)
- TIGAR (TP53 induced glycolysis regulatory phosphatase)
- TLR4 (toll like receptor 4)
- TUBB2A (tubulin beta 2A class IIa)
- TUBG1 (tubulin gamma 1)
- YME1L1 (YME1 like 1 ATPase)
